Silenced gene: GABRG1
Species: Homo sapiens
Database: CM4AI KOLF21J CRISPRi Gene Perturbation Atlas, Harmonizome

Up-regulated genes (247):
NTRK1, BHMT2, WDFY4, OSBPL5, SPPL3, CASQ1, IL1R2, FAM167B, NDUFB7, GP1BA, TRADD, MUC5B, LRG1, TEX101, CPLX1, MYOC, FLNA, CCN5, TBC1D28, LRTM3, VWA7, HORMAD2, MSX2, PITX2, AGBL4,
KLHL1, SOX3, ETS1, CLK1, RLN3, MROH5, SCG2, TNK1, SNORC, IL40, ANXA9, RNF227, PSMA5, PDCD1LG2, SIGLEC16, PTPN22, PARP3, NOTO, SLC46A2, SPRY3, PRR29, OR2AG1, MYZAP, ASCL1, CBFA2T3,
ELFN1, PRR4, ZNF98, MFAP5, MNS1, CRHR1, MAP4K5, SERPINA5, UNC45B, MYBPHL, JPH2, ADAM2, SCN3B, GNMT, TEX52, ZFP57, SLC25A41, ALOX5AP, HKDC1, BMP8B, NOTCH1, TAS2R43, CBX8, C1orf141, CYP3A4,
ZNF737, CA4, LAMTOR4, CDK20, C4orf50, C7orf57, SPRN, ZNF862, H3C3, NAT16, MYH8, GJA9, MAGED4, RNASE6, ETV3L, PP2D1, RAB25, NTSR2, RASGRF1, MGAT4D, TRPV6, METTL13, CHRNG, BLTP2, KCNA5,
ZNF24, LRRC19, B4GALNT1, ILDR2, GRM2, GRAP2, GOLGA6L7, SYT5, UBXN10, ARHGAP6, SAA2, GBX2, CFAP43, F13B, RAD9B, THEMIS, LHX2, LOC124906010, TENT5B, CLEC6A, ZNF365, RAB36, PABPC1L2B, SLC6A3, SMARCA5,
ROPN1L, EYA4, GOLGA7, TNFRSF6B, STEAP4, PCDHGB5, TLR2, SOX10, KIF5C, GJA3, ZNF492, DND1, AHSG, NPFFR1, KCNE1, SAMD7, KRT33B, OR13A1, ASCL5, CACNA1I, PASD1, PLCL1, BPIFB4, OR2A5, PRM1,
NWD1, BCL3, MARCOL, TANC2, PDZD9, TRHR, MLIP, GPR52, GARIN1A, IRGM, AHCYL2, SETD1A, ADCK5, UQCRB, SGPP2, UBR5, ARNT2, WEE2, GNRH2, ZNF831, PNCK, PFN4, RPA4, CLDN16, KLHL13,
GNRHR, VSIG10L2, CIROZ, KCNH3, KCNJ8, ERAP2, TPPP3, DRC1, CNTN6, TRPM5, SMIM36, TMEM212, SLC4A1, DNASE1L2, HLA-DRB5, NDRG3, MYH15, IER5L, PCDHGA5, HSPB6, CES4A, CSNK2A3, DCT, OR2A12, GATA2,
SRGAP3, SIM2, NSG2, FOXP2, FHIT, C6orf118, CHD8, GFRA4, TTC24, PTGER4, DCAF4L1, SGCG, CSAG2, MOBP, SPDYE6, SEC62, CDSN, MAN1A2, PLA2G12B, DNAAF1, PITX3, MMP10, CD28, C2orf78, ARL5C,
KCNJ9, PKDREJ, FOLR1, CRYGN, IL9R, SLC6A1, PTH, CALCRL, AGPAT3, ADIPOQ, PLK5, ING3, GMEB2, ARHGAP9, MAP3K19, ZNF444, PSPC1, PDCL2, NUP35, IL13, ABHD15, NRN1
